Gene set: clemastine-7443
Species: Homo sapiens
Database: Harmonizome dataset CMAP Signatures of Differentially Expressed Genes for Small Molecules
Set type: small molecule perturbation
Association: gene-small molecule associations by differential expression of gene following small molecule perturbation
Measurement: gene expression by microarray

Increased expression (100):
AFG2B AKT2 ALCAM ANKZF1 APC ATF3 BACH1 BAG4 BBS9 CACNA1H CCN1 CCNG2 CD55 CDC42EP2 CHPF2 CHST7 COQ7 CXCR4 DDIT4 EED EGR1 ENTPD4 ERAP1 FBXL2 FDPS
FGFR4 FOXG1 FOXN3 FRAT1 FZD7 GIT2 GLS2 GOSR2 GPR137 GTF3C5 H2AC18 H2BC11 HDLBP HFE HMGCR HMOX1 HSPA13 IFIT1 INSIG1 JUN KCNAB2 KHNYN KLF6 KLHL24 LDLR
LPCAT3 LPIN1 MAFF MAGOH2P MAP2K5 MAP3K1 MPDZ MSMO1 MVD MVK MXD3 N4BP3 NCAPH2 NF2 NFATC3 NNAT NUMA1 ORAI2 PHTF2 PLCH1 POFUT1 PPP3R1 PSD3 PSEN2 PTPN21
RALGPS2 RIGI RPL23AP32 SAT1 SBNO1 SGPL1 SH3BP2 SLC26A2 SLC7A11 SLC8B1 SLC9D1 SSPN SWAP70 SYNRG SYT17 TOP3A TRAIP TRIM2 TUBG2 UBE3B WDR48 WIPI1 YIPF4 ZFP36L1 ZMYM1

Decreased expression (96):
ABLIM3, ALKBH1, ATP8B2, B4GALNT1, BDH2, BIRC7, C10orf88, C1orf35, CARD8, CASZ1, CBR3, CCP110, CGREF1, CLDN9, CLSPN, CRY2, CTSV, DRC8, DTX4, EGLN3, ELOVL4, EPHA4, ERCC4, EVPL, FAAP24,
FAM30A, FBXL6, FBXO2, FMO4, FURIN, GALNT14, GDAP2, GJA1, GNB1L, GPR19, GPR27, GPRASP1, GRB7, GTF2H3, H3C2, H4C3, KIF15, KREMEN2, LAMA5, LHX1, LOC390998, LRRC49, MAP1S, MBNL3, NFE2L3,
NPY5R, OTUB2, PCDHB13, PIM2, PLD2, PLXNA3, PPT2, PROCR, PRR15L, PYCR3, R3HCC1L, RHPN1-AS1, SH2D4A, SIGLEC15, SLC12A7, SLC12A9, SLC7A2, SNHG20, STARD13, STBD1, STXBP1, TDRD1, TFAP4, TIMM50, TINF2,
TMEM109, TMEM53, TRAF2, TRAPPC14, TRIM25, TUBA3C, UBQLN4, URB2, VPS39, VPS9D1, XAB2, XKR8, XRCC3, ZBED1, ZCWPW1, ZDHHC18, ZKSCAN3, ZNF205, ZNF23, ZNHIT2, ZW10
